GTPBP6
Homo sapiens, CM4AI KOLF21J CRISPRi Gene Perturbation Atlas, Harmonizome

Up-regulated genes (225):
ADAT3, ADGRF5, ADH7, AGAP1, ALDH8A1, AMHR2, ANGPTL6, APOA2, APOBEC1, APOH, ASCC1, ATAD3B, ATP5MGL, BANF2, BAX, BMP3, BNIP5, BRDT, BTC, BTN1A1, C10orf90, C2orf78, C8orf90, CA6, CAMK2A,
CAMP, CARD18, CCDC198, CCDC27, CD28, CD80, CDCP2, CDKN2C, CEP295NL, CHCHD4, CIMIP2A, CLCF1, CNN3, COL19A1, COQ3, CPB1, CSH2, CSNK2A2IP, CSTL1, CXorf58, DAZAP1, DDX39A, DLD, DNAJB7, DRD1,
DRD2, DSC1, DUSP29, EIF6, EMC7, EMG1, EPB42, EPHB3, ETV5, FABP1, FAM167A, FAM81B, FOXA2, FOXL1, FUT5, GALR2, GATA1, GATA5, GCSAML, GH1, GIT2, GLOD5, GLRA3, GLUD2, GNG8,
GPR75, GRAP, GRAP2, GREM2, GTPBP8, GTSF1, H2AZ1, H2BW1, HAO2, HCLS1, HCRTR2, HHLA2, HPR, HTD2, IDS, IL12A, IL6, IL7R, INPP4A, ISG20, ISOC1, KLHL33, KLK11, LAMTOR3, LDHC,
LGALS2, LIAS, LOXL4, LRRTM1, LY96, MAS1, MBOAT4, MGAT4B, MLLT11, MORC1, MPP4, MROH2B, MRPL11, MRPS7, MSX2, MUC5B, MYOZ2, MYZAP, NDUFB3, NIPAL4, NPIPA6, NPL, NPY2R, NRAP, NT5C1B,
NUDT18, NUGGC, NWD2, NXPE2, OR2L3, OR2L5, OR5AU1, P2RX6, PARS2, PCDHA3, PCDHGB1, PCDHGB3, PCMT1, PDE6A, PEX14, PLAAT2, PLD3, POMP, PPBP, PRR18, PRR33, PRRT1B, PRSS33, PRSS38, PSMA2,
PSMC6, PSMD3, PTPRH, RAX, RAX2, RGS11, RNF148, RPEL1, RPL14, RPL36AL, RPLP1, RPP25L, RPS14, RRP36, SASH3, SEPTIN12, SERPINA10, SHQ1, SIGLEC9, SLC16A11, SLC23A1, SLC36A3, SLC39A12, SLC39A5, SLC7A6,
SMIM17, SPAG8, SPATA46, SPDYE9, SPO11, SPRN, SSTR3, SUMO2, TAF7, TBX10, TCP11, TFAP2A, TFF2, TGIF2, THAP4, THBS1, THNSL2, THTPA, TMEM126B, TMEM156, TMEM40, TMPRSS3, TMT1B, TNFSF15, TNN,
TOMM22, TPPP, TPPP3, TRIM7, TTC1, TTPA, TUBAL3, UBE2U, UBL5, UTS2R, VAX2, VPS29, VWA7, VWC2L, WASHC1, WDFY4, ZAP70, ZBP1, ZC3H11D, ZDHHC16, ZFP28, ZFYVE21, ZNF275, ZNF461, ZNHIT3
